Mizolastine
Homo sapiens, Enrichr library LINCS L1000 Chem Pert Consensus Sigs

Set type: genes differentially expressed after treatment with a drug or compound
Resource: https://maayanlab.cloud/sigcom-lincs/#/Download

Up-regulated or higher (244):
A2M, ABCC1, ABCC3, ACTG2, ADH1B, ADM, AKAP1, ALDH1A1, AMD1, ANPEP, AOC3, AQP1, AQP3, ARPP19, ATP2A3, ATP2B4, ATP8B1, AZGP1, BEX3, BICD2, BMP4, C1S, C5AR1, C7, CA12,
CA2, CA9, CADM1, CALM3, CALML3, CALML5, CCL19, CCN3, CCNB2, CD14, CD164, CD36, CD3D, CD40, CD9, CDC25B, CDC42EP3, CENPF, CENPU, CEP55, CHST15, CIDEA, CIT, CKB, CLEC3B,
CLEC4A, CLEC7A, CNN1, COCH, COL15A1, COL1A2, CSE1L, CSTA, CXCL10, CYP1B1, DAB2, DAPK1, DCT, DEGS1, DLC1, DMXL2, DNAJA3, DSP, EGR2, ENO1, ENO2, ENPP2, EPHB6, EPHX1, EPS8,
FABP4, FADS2, FBLN5, FGL2, FGR, FHL1, FN1, FRZB, FZD5, G3BP2, GAL, GAPDH, GCLC, GEM, GHR, GIMAP6, GNAQ, GPI, GPRC5B, GPX3, GRAMD4, GRB7, GRSF1, GSTT1, GUCY1A1,
HACD2, HEY1, HMG20B, IARS2, IDE, IGFBP5, IGFBP6, INPP5A, INSM1, IPO13, ITGAE, JAG1, JAM3, KAZN, KCNMB1, KCTD12, KDM5D, KIF1B, KIF20A, LAPTM4B, LGALS2, LMOD1, LPL, LSM5, LTB,
LUC7L3, LUM, MAF, MANSC1, MAOA, MAOB, MARCKS, MATN2, MCTP1, MEIS2, MGP, MOXD1, MRTFB, MSRA, MYCN, MYH11, MYLK, NETO2, NFASC, NKX3-1, NOTCH1, NOTCH2, NOTCH2NLA, NPY, NPY1R,
NR1H2, NRP1, NUSAP1, P2RY13, P2RY14, PAPSS2, PCK1, PCP4, PDZK1IP1, PDZRN3, PENK, PFKP, PHLDA1, PIK3R3, PLBD1, PLCB1, PLCB3, PLIN2, PLK2, PLN, PLOD2, PLPP3, PLSCR4, PMM2, PMP22,
PNKP, PPP1R7, PRKAR2B, PRKCB, PRKCQ, PRUNE2, PSIP1, RAB38, RACGAP1, RCAN2, RNASE1, RNASE6, RNPS1, RPS4Y1, RPS5, RTN1, RUFY3, S100A10, SCD, SCG2, SCN3A, SERPINE2, SH3TC1, SH3YL1, SHTN1,
SIRT3, SLC3A1, SLC4A4, SLC6A8, SLC7A7, SMAD1, SNAP25, SOCS1, SORBS1, SPARCL1, SPINT2, SQLE, SST, STAB1, SVIL, TARP, TCF7, TGFA, THBS1, TIMP3, TKT, TLR4, TM9SF3, TNC, TNFRSF11B,
TNFRSF21, TNS1, TOX, TPI1, TRAPPC3, TRIM37, TSC22D1, TUBB2A, UGT2A3, UPF3A, USP7, VANGL1, WAC, WFDC1, XCL1, ZBTB20, ZFP36L1, ZNF160, ZWINT

Down-regulated or lower (245):
RAB15, GADD45B, MAGED2, SCGB1D2, PFKL, CSGALNACT1, CDK16, CCN1, PTGES, CXCL2, PTPN4, F2RL1, SEL1L3, BACH2, RUNX1, FLT3, MRPL18, BCAT1, MMP3, BLNK, CHSY1, SCGB2A1, TMEM59, HEXB, AGR2,
SPCS1, DUSP5, HOXC6, PSCA, DNTT, FKBP10, TSPAN8, EHD3, SERPINH1, SERPINA3, CIAO3, SRPX2, CDH19, ACOT9, TNFRSF10B, RABGAP1L, NXT2, UPK1B, IKZF1, LYRM1, ZNF107, PLAU, PRKCH, SYNJ2, MAGEA1,
MOK, VRK2, PROCR, CCN2, TSPAN5, RNF103, ANXA2, GAS1, IL1R1, TRIM29, CYP4B1, CITED1, ADAM12, FAP, CLDN1, FDX1, ARHGEF12, ENPP1, MMP10, PPBP, MAGEA6, FAM169A, AREG, CLEC2D, CDKN1A,
HOMER1, MFAP3L, UBE2A, TRAM1, DYNLT1, EGFL6, CEMIP, CCK, RCAN1, SHC1, EPOR, ANXA1, KRT13, ACYP2, CBFB, SFRP4, PDE4B, ISG20, GPX1, KIAA0040, NR0B1, NPTX2, DOK5, TMPRSS3, STC1,
PLXNC1, S100P, SCGB2A2, BTG3, IFITM2, RTN2, TMEM50B, DSG3, YPEL5, BRCA1, LRRC17, ELOVL2, ELF1, CEBPA, CHL1, SLC39A8, MXRA7, TNNT1, TNFAIP1, STEAP1, ACTR10, UPK1A, WNT2, WIPI1, ESR1,
SPINK1, DAXX, NFKB2, APBB2, DNAJC12, COL10A1, CPNE1, CDH11, COL5A2, SIX1, MBTPS1, TMPRSS4, REEP5, C1QTNF3, LBP, POU2AF1, POU4F1, PAK1, SIK1, LRRC15, SRGAP3, SLC19A2, KRT19, VASH2, TNNC1,
SLCO1B3, CXCL8, SNAPC1, DEPTOR, COTL1, CXCL3, MMP1, AADAC, CLIC3, RPGR, MARCKSL1, PVALB, CTH, BAMBI, CLGN, MXRA5, S100A8, PHLPP1, IL7R, MAGEA3, SLC7A11, MNAT1, IRX5, MAP3K9, DHRS2,
SORL1, SLC35F2, RAB9A, GPR137B, SRGN, HLA-DQA1, XYLT1, TSC22D3, GRK2, SCUBE2, GPRC5A, INSR, AKAP7, PLAC8, CXCL1, ALDH3B2, SLC38A1, SRPX, TSPAN13, AKR1B1, CD200, GOLGA7, ATF3, MMP11, SH3BGR,
FGG, GBP1, FGFR4, SERPINB9, CLEC11A, ATP6V1G1, BMP6, MAGEA12, GNAS, PPIF, ITM2C, DPY19L1, PDGFRL, CASP2, PAPPA, ZNF185, RPS27L, SCGB1A1, ELK3, IRS1, KLK10, CDK14, PRPF4, EIF2S3, OLFM1,
CD55, IL33R, TAP1, NUDT11, CXCL5, HBB, SRC, NPC2, E2F2, MEF2C, TDO2, KRT7, TBC1D9, MAP1LC3B, VPREB1, SNAI2, FUT8, IGF2BP3, OLR1, ID3
